BRD-K37340241_-666_HEPG2_6.0_h_10.0_um
Homo sapiens, Harmonizome dataset LINCS L1000 CMAP Signatures of Differentially Expressed Genes for Small Molecules

Set type: small molecule perturbation
Association: gene-small molecule associations by differential expression of gene following small molecule perturbation
Measurement: gene expression by L1000 assay

Increased expression (46):
TOP2A ITM2A PAK1 IFI27 SELL THAP12 TMEM176A GNG10 MYO6 GLO1 UFL1 MAP7 DDX42 VIM CDH1 PNISR PLXNC1 CKS2 YTHDF3 DUSP10 TSPAN8 GALNT3 ADRB2 ST3GAL5 1060P11.3
CD164 SERINC5 URI1 PRKCB CELF2 SMS TARBP1 CRYZ FXYD3 CENPU STK26 PLAGL1 PRAME UBE2A NID2 LGR5 NRIP1 ITGB1 AMFR IGFBP7 AFF1

Decreased expression (48):
- ALOX5AP (arachidonate 5-lipoxygenase activating protein)
- BCL6 (BCL6 transcription repressor)
- ACTG2 (actin gamma 2, smooth muscle)
- RPL37A (ribosomal protein L37a)
- FHL1 (four and a half LIM domains 1)
- CD74 (CD74 molecule)
- CTSD (cathepsin D)
- SLC38A1 (solute carrier family 38 member 1)
- NXN (nucleoredoxin)
- SLC6A8 (solute carrier family 6 member 8)
- PLK1 (polo like kinase 1)
- SMARCD2 (SWI/SNF related BAF chromatin remodeling complex subunit D2)
- JMJD6 (jumonji domain containing 6, arginine demethylase and lysine hydroxylase)
- ARHGDIA (Rho GDP dissociation inhibitor alpha)
- CXCL8 (C-X-C motif chemokine ligand 8)
- EPN2 (epsin 2)
- CRYAB (crystallin alpha B)
- AKAP12 (A-kinase anchoring protein 12)
- FCGBP (Fc gamma binding protein)
- POU2AF1 (POU class 2 homeobox associating factor 1)
- NDRG1 (N-myc downstream regulated 1)
- EEF1A2 (eukaryotic translation elongation factor 1 alpha 2)
- NEBL (nebulette)
- TGFB1 (transforming growth factor beta 1)
- IGHM (immunoglobulin heavy constant mu)
- FASN (fatty acid synthase)
- DCAF10 (DDB1 and CUL4 associated factor 10)
- THBS1 (thrombospondin 1)
- EEF1D (eukaryotic translation elongation factor 1 delta)
- TGOLN2 (trans-golgi network protein 2)
- LOX (lysyl oxidase)
- CRK (CRK proto-oncogene, adaptor protein)
- MXRA7 (matrix remodeling associated 7)
- B3GNT1
- MYBL2 (MYB proto-oncogene like 2)
- BSG (basigin (Ok blood group))
- MT1F (metallothionein 1F)
- ADRM1 (ADRM1 26S proteasome ubiquitin receptor)
- SDC2 (syndecan 2)
- MT1E (metallothionein 1E)
- SRPX (sushi repeat containing protein X-linked)
- FABP7 (fatty acid binding protein 7)
- C6orf62 (chromosome 6 open reading frame 62)
- PLIN3 (perilipin 3)
- FOSL1 (FOS like 1, AP-1 transcription factor subunit)
- TPM4 (tropomyosin 4)
- TNNC1 (troponin C1, slow skeletal and cardiac type)
- CRIP2 (cysteine rich protein 2)
